Lapatinib ditosylate_A549
Homo sapiens, Harmonizome dataset Tahoe Therapeutics Tahoe 100M Perturbation Atlas

Lapatinib ditosylate perturbation in A549 cell line (Tahoe Therapeutics)

Set type: drug perturbation
Association: gene-drug perturbation associations by differential expression of gene following drug perturbation
Measurement: gene expression by RNA-seq

Increased expression (100):
- CRIM1 (cysteine rich transmembrane BMP regulator 1)
- SMAD3 (SMAD family member 3)
- ARHGAP26 (Rho GTPase activating protein 26)
- THSD4 (thrombospondin type 1 domain containing 4)
- FAM107B (family with sequence similarity 107 member B)
- RPL26 (ribosomal protein L26)
- EFNA5 (ephrin A5)
- FLNB (filamin B)
- GAPDH (glyceraldehyde-3-phosphate dehydrogenase)
- MCL1 (MCL1 apoptosis regulator, BCL2 family member)
- SHB (SH2 domain containing adaptor protein B)
- IMMP2L (inner mitochondrial membrane peptidase subunit 2)
- GRB10 (growth factor receptor bound protein 10)
- RPL13A (ribosomal protein L13a)
- TPT1 (tumor protein, translationally-controlled 1)
- RPS12 (ribosomal protein S12)
- TM4SF1 (transmembrane 4 L six family member 1)
- PITPNC1 (phosphatidylinositol transfer protein cytoplasmic 1)
- SMYD3 (SET and MYND domain containing 3)
- SIPA1L3 (signal induced proliferation associated 1 like 3)
- RPS3 (ribosomal protein S3)
- GPRC5A (G protein-coupled receptor class C group 5 member A)
- ACTG1 (actin gamma 1)
- HIVEP2 (HIVEP zinc finger 2)
- CEMIP (cell migration inducing hyaluronidase 1)
- ABTB2 (ankyrin repeat and BTB domain containing 2)
- RPL37A (ribosomal protein L37a)
- NAV2 (neuron navigator 2)
- PFKFB3 (6-phosphofructo-2-kinase/fructose-2,6-biphosphatase 3)
- MT2A (metallothionein 2A)
- RPL23 (ribosomal protein L23)
- FMNL2 (formin like 2)
- RPS13 (ribosomal protein S13)
- TRIO (trio Rho guanine nucleotide exchange factor)
- POLR2A (RNA polymerase II subunit A)
- RUNX1 (RUNX family transcription factor 1)
- ARIH1 (ariadne RBR E3 ubiquitin protein ligase 1)
- RPS2 (ribosomal protein S2)
- KIRREL3 (kirre like nephrin family adhesion molecule 3)
- MAML3 (mastermind like transcriptional coactivator 3)
- NPAS2 (neuronal PAS domain protein 2)
- PRKCE (protein kinase C epsilon)
- CTBP2 (C-terminal binding protein 2)
- EPAS1 (endothelial PAS domain protein 1)
- SQSTM1 (sequestosome 1)
- RPS27A (ribosomal protein S27a)
- MCTP1 (multiple C2 and transmembrane domain containing 1)
- RPL35A (ribosomal protein L35a)
- HNRNPA2B1 (heterogeneous nuclear ribonucleoprotein A2/B1)
- ANKRD11 (ankyrin repeat domain 11)
- AGO2 (argonaute RISC catalytic component 2)
- RPS17 (ribosomal protein S17)
- RAD51B (RAD51 paralog B)
- SEMA4B (semaphorin 4B)
- DYNC1H1 (dynein cytoplasmic 1 heavy chain 1)
- SAMD4A (sterile alpha motif domain containing 4A)
- SPTBN1 (spectrin beta, non-erythrocytic 1)
- SPSB1 (splA/ryanodine receptor domain and SOCS box containing 1)
- SLC35F3 (solute carrier family 35 member F3)
- BACE2 (beta-secretase 2)
- PPP6R3 (protein phosphatase 6 regulatory subunit 3)
- FNDC3B (fibronectin type III domain containing 3B)
- INTS6 (integrator complex subunit 6)
- ACTN4 (actinin alpha 4)
- ZSWIM6 (zinc finger SWIM-type containing 6)
- KCNMA1 (potassium calcium-activated channel subfamily M alpha 1)
- RPS29 (ribosomal protein S29)
- HERC4 (HECT and RLD domain containing E3 ubiquitin protein ligase 4)
- HNRNPA1 (heterogeneous nuclear ribonucleoprotein A1)
- UACA (uveal autoantigen with coiled-coil domains and ankyrin repeats)
- DUSP5 (dual specificity phosphatase 5)
- PEAK1 (pseudopodium enriched atypical kinase 1)
- RPS23 (ribosomal protein S23)
- SHANK2 (SH3 and multiple ankyrin repeat domains 2)
- FLNA (filamin A)
- DSCAM (DS cell adhesion molecule)
- EEF1A1 (eukaryotic translation elongation factor 1 alpha 1)
- RPL7A (ribosomal protein L7a)
- TNFRSF10B (TNF receptor superfamily member 10b)
- HSPA8 (heat shock protein family A (Hsp70) member 8)
- RPL11 (ribosomal protein L11)
- FA2H (fatty acid 2-hydroxylase)
- TNS1 (tensin 1)
- SEPTIN9 (septin 9)
- MSN (moesin)
- PRELID2 (PRELI domain containing 2)
- HMGA1 (high mobility group AT-hook 1)
- RPS25 (ribosomal protein S25)
- POTEF (POTE ankyrin domain family member F)
- DENND1A (DENN domain containing 1A)
- CIB1 (calcium and integrin binding 1)
- GLS2 (glutaminase 2)
- RPH3AL (rabphilin 3A like (without C2 domains))
- RPS8 (ribosomal protein S8)
- KANK1 (KN motif and ankyrin repeat domains 1)
- RPL37 (ribosomal protein L37)
- ZMIZ1 (zinc finger MIZ-type containing 1)
- SPTAN1 (spectrin alpha, non-erythrocytic 1)
- RAB7A (RAB7A, member RAS oncogene family)
- WWOX (WW domain containing oxidoreductase)

Decreased expression (100):
- AKAP12 (A-kinase anchoring protein 12)
- SERPINE1 (serpin family E member 1)
- IGFBP3 (insulin like growth factor binding protein 3)
- PHLDB2 (pleckstrin homology like domain family B member 2)
- PAPPA (pappalysin 1)
- TMSB10 (thymosin beta 10)
- KYNU (kynureninase)
- VCL (vinculin)
- FTL (ferritin light chain)
- IGFBP4 (insulin like growth factor binding protein 4)
- AKR1C2 (aldo-keto reductase family 1 member C2)
- RPLP1 (ribosomal protein lateral stalk subunit P1)
- ATP1B1 (ATPase Na+/K+ transporting subunit beta 1)
- STAT1 (signal transducer and activator of transcription 1)
- OSMR (oncostatin M receptor)
- HSP90B1 (heat shock protein 90 beta family member 1)
- PTMA (prothymosin alpha)
- TFPI (tissue factor pathway inhibitor)
- FTH1 (ferritin heavy chain 1)
- HSPA5 (heat shock protein family A (Hsp70) member 5)
- TXNRD1 (thioredoxin reductase 1)
- RRBP1 (ribosome binding protein 1)
- RNF213 (ring finger protein 213)
- FGD6 (FYVE, RhoGEF and PH domain containing 6)
- ITGB1 (integrin subunit beta 1)
- PARP14 (poly(ADP-ribose) polymerase family member 14)
- ZBTB20 (zinc finger and BTB domain containing 20)
- RPS6 (ribosomal protein S6)
- ALDH1A1 (aldehyde dehydrogenase 1 family member A1)
- PNRC1 (proline rich nuclear receptor coactivator 1)
- NCOA7 (nuclear receptor coactivator 7)
- TPM1 (tropomyosin 1)
- KCTD9 (potassium channel tetramerization domain containing 9)
- TPM4 (tropomyosin 4)
- CANX (calnexin)
- S100A6 (S100 calcium binding protein A6)
- HSPD1 (heat shock protein family D (Hsp60) member 1)
- EHBP1 (EH domain binding protein 1)
- SLC38A1 (solute carrier family 38 member 1)
- DCBLD2 (discoidin, CUB and LCCL domain containing 2)
- PDE4D (phosphodiesterase 4D)
- HIF1A (hypoxia inducible factor 1 subunit alpha)
- TKT (transketolase)
- PALLD (palladin, cytoskeletal associated protein)
- BASP1 (brain abundant membrane attached signal protein 1)
- BICC1 (BicC family RNA binding protein 1)
- PKM (pyruvate kinase M1/2)
- ROBO1 (roundabout guidance receptor 1)
- CA12 (carbonic anhydrase 12)
- DDX60L (DExD/H-box 60 like)
- MAP1B (microtubule associated protein 1B)
- BTG1 (BTG anti-proliferation factor 1)
- ABCA1 (ATP binding cassette subfamily A member 1)
- GPCPD1 (glycerophosphocholine phosphodiesterase 1)
- RSPO3 (R-spondin 3)
- CALD1 (caldesmon 1)
- NTN4 (netrin 4)
- COL5A2 (collagen type V alpha 2 chain)
- KPNB1 (karyopherin subunit beta 1)
- PDE4B (phosphodiesterase 4B)
- BMAL2 (basic helix-loop-helix ARNT like 2)
- COXFA4L3 (cytochrome c oxidase associated subunit FA4L3)
- ABLIM1 (actin binding LIM protein 1)
- PTGS2 (prostaglandin-endoperoxide synthase 2)
- KRT7 (keratin 7)
- EIF2AK2 (eukaryotic translation initiation factor 2 alpha kinase 2)
- MARCKS (myristoylated alanine rich protein kinase C substrate)
- EIF4A1 (eukaryotic translation initiation factor 4A1)
- ATRX (ATRX chromatin remodeler)
- GOLGA4 (golgin A4)
- TNS3 (tensin 3)
- SH3KBP1 (SH3 domain containing kinase binding protein 1)
- NFE2L2 (NFE2 like bZIP transcription factor 2)
- RIN2 (Ras and Rab interactor 2)
- IFIH1 (interferon induced with helicase C domain 1)
- ITGAV (integrin subunit alpha V)
- NRG1 (neuregulin 1)
- SP100 (SP100 nuclear body protein)
- DST (dystonin)
- MAP3K20 (mitogen-activated protein kinase kinase kinase 20)
- RIGI (RNA sensor RIG-I)
- SLCO1B3 (solute carrier organic anion transporter family member 1B3)
- TOP2A (DNA topoisomerase II alpha)
- ACBD3 (acyl-CoA binding domain containing 3)
- THOC2 (THO complex subunit 2)
- PDIA3 (protein disulfide isomerase family A member 3)
- TMSB4X (thymosin beta 4 X-linked)
- NRP1 (neuropilin 1)
- TRAM1 (translocation associated membrane protein 1)
- PNPT1 (polyribonucleotide nucleotidyltransferase 1)
- MYOF (myoferlin)
- EREG (epiregulin)
- DOCK5 (dedicator of cytokinesis 5)
- GPRIN3 (GPRIN family member 3)
- GCC2 (GRIP and coiled-coil domain containing 2)
- PGK1 (phosphoglycerate kinase 1)
- PDLIM5 (PDZ and LIM domain 5)
- RBM25 (RNA binding motif protein 25)
- PDIA6 (protein disulfide isomerase family A member 6)
- YWHAZ (tyrosine 3-monooxygenase/tryptophan 5-monooxygenase activation protein zeta)
